Organism: Homo sapiens
Source: Enrichr library LINCS L1000 Chem Pert
Set type: genes differentially expressed after treatment with a drug or compound
Resource: https://clue.io/

Up-regulated or higher (44):
- LGALS3BP (galectin 3 binding protein)
- COL3A1 (collagen type III alpha 1 chain)
- VWA5A (von Willebrand factor A domain containing 5A)
- CKLF (chemokine like factor)
- FMO2 (flavin containing dimethylaniline monoxygenase 2)
- PTGS1 (prostaglandin-endoperoxide synthase 1)
- FOXF1 (forkhead box F1)
- SULF1 (sulfatase 1)
- CADM1 (cell adhesion molecule 1)
- GSTM3 (glutathione S-transferase mu 3)
- EFEMP1 (EGF-like fibulin extracellular matrix protein 1)
- OLR1 (oxidized low density lipoprotein receptor 1)
- MEIS2 (Meis homeobox 2)
- PRKCI (protein kinase C iota)
- ADIRF (adipogenesis regulatory factor)
- HLA-DQA1 (major histocompatibility complex, class II, DQ alpha 1)
- TMSB15A (thymosin beta 15A)
- ECM1 (extracellular matrix protein 1)
- GAA (alpha glucosidase)
- ENPP4 (ectonucleotide pyrophosphatase/phosphodiesterase 4)
- CPB1 (carboxypeptidase B1)
- TMT1A (thiol methyltransferase 1A)
- IFITM1 (interferon induced transmembrane protein 1)
- ATF3 (activating transcription factor 3)
- DNPH1 (2'-deoxynucleoside 5'-phosphate N-hydrolase 1)
- LY96 (lymphocyte antigen 96)
- CTSO (cathepsin O)
- CXCL10 (C-X-C motif chemokine ligand 10)
- STC1 (stanniocalcin 1)
- GPNMB (glycoprotein nmb)
- CAPG (capping actin protein, gelsolin like)
- GPX3 (glutathione peroxidase 3)
- RARRES2 (retinoic acid receptor responder 2)
- VTCN1 (V-set domain containing T cell activation inhibitor 1)
- CD44 (CD44 molecule (IN blood group))
- SULT1C2 (sulfotransferase family 1C member 2)
- DHCR24 (24-dehydrocholesterol reductase)
- CFB (complement factor B)
- TIMP3 (TIMP metallopeptidase inhibitor 3)
- C1orf54 (chromosome 1 open reading frame 54)
- PLVAP (plasmalemma vesicle associated protein)
- CD74 (CD74 molecule)
- CTSC (cathepsin C)
- CXCL9 (C-X-C motif chemokine ligand 9)

Down-regulated or lower (30):
CCNA2 CDC42EP4 DDIT4 DNAJA1 GREB1 GRWD1 HSPA8 HSPH1 ID1 KHDC4 KRT15 MARCKSL1 MKNK2 MLPH MMP7 MTUS1 MYBPC1 NR2F2 PDE4B PPFIBP2 PRAME RAE1 S100P SLC38A2 SMAD3
TACC2 TBX3 TLE1 TSPYL5 USP3

Set: LJP007 A549 24H-dinaciclib-0.37
